Set: PFKL
Species: Homo sapiens
Database: Harmonizome dataset LINCS L1000 CMAP CRISPR Knockout Consensus Signatures
Description: phosphofructokinase, liver. This gene encodes the liver (L) subunit of an enzyme that catalyzes the conversion of D-fructose 6-phosphate to D-fructose 1,6-bisphosphate, which is a key step in glucose metabolism (glycolysis). This enzyme is a tetramer that may be composed of different subunits encoded by distinct genes in different tissues. Alternative splicing results in multiple transcript variants. [provided by RefSeq, Mar 2014] (NCBI Entrez Gene Database, 5211)
Link: https://ncbi.nlm.nih.gov/gene/5211
Set type: gene perturbation
Association: gene-gene associations by differential expression of gene A following perturbation of gene B
Measurement: gene expression by L1000 assay

Increased expression (249):
KRT19, ALDH1A1, SELENOP, CPD, TSPAN8, TFF3, CP, AGR2, CASP10, GPC3, LCN2, SOX4, DHRS2, SC5D, ADAM10, SERPINA1, GLUL, RBM47, EPCAM, AGT, POSTN, S100A10, TLR4, MET, EGR2,
SPINK1, NPTN, AKR1C2, EGR1, HIPK3, BEX1, LTF, ANPEP, ALDH1A2, PLA2G2A, TYMS, RHOBTB3, ABAT, S100A4, GALNT12, DKK1, SLC1A3, CES1, TMT1A, EMP1, PHACTR2, TPBG, DYNLL1, MRPS30, TGIF1,
AREG, SPRY1, AGAP1, HP, CXCL8, MMP2, STC2, IQGAP2, SEL1L3, AKR1C1, TMEM135, ALB, APOA1, CLDN4, CDKN2A, IFI30, KRT18, AKR1C3, FAM117A, GCH1, RPS6KA3, APOB, RAB25, CFB, STEAP1,
CCL20, TMOD3, PLBD1, CEACAM6, PTBP3, PLK2, BAG2, KLF2, TPD52L1, MARCHF6, TMEM126B, TNFAIP6, APLP2, GAS7, PLAAT3, SLC2A3, MYC, COBL, STK39, CHI3L1, PCLAF, SUN1, MAPK13, MPPED2, ACAD8,
ASS1, NAMPT, BIK, MAFB, AVL9, PERP, S100A14, EML4, RTN3, MGP, DLAT, SLC12A7, F13A1, WFDC2, DAPK1, SPATS2L, ARHGAP26, EREG, ABHD11, CITED2, HEBP2, ENC1, SIRT3, SLPI, APOA2,
PLEKHB1, PTPN2, STX3, CSNK1A1, MFAP5, RNASE1, SCARB2, B4GALT1, RGS16, GASK1B, YAP1, C5AR1, APOC3, LGALS3BP, MAGEA3, GOLPH3, OLFML2B, SLC9D1, FNBP1, LAMA2, LRPAP1, CPVL, NECTIN3, CDA, MTUS1,
EEIG1, NDUFV2, CREB1, GOLM1, STK24, TCTA, HNMT, NNT, GCNT3, STK25, STK26, SNTB1, YES1, PLS1, MFHAS1, SCAMP1, SLC6A14, PPL, GSR, PRSS23, SERPINA5, PUDP, CHP1, PARP12, WASL,
YWHAH, GAB2, COL1A2, FMOD, TENM3, TPPP3, PGD, ADD1, PTGIS, GSN, ABHD2, NBPF10, KLF4, CD164, MRPL16, ACTB, ANXA11, CELF2, SFTPB, ANKRD17, TSPAN6, GPI, DNAJB6, SH3BP4, CD163,
ARHGEF3, TNFAIP2, TCAF1, OR7E14P, COL6A3, TMEM185B, MYL12B, NAPG, ATP2C1, POLR2D, CASK, CHKA, AZGP1, SPTBN1, MERTK, C1S, SPDEF, RHOB, HMGCS1, CD14, TM4SF1, PRDX2, ELL2, VSIG4, ASNS,
NPM3, TTR, PGC, DLG1, CLDN7, USP6NL, IFNGR1, NEAT1, TMEM176B, SLC19A2, AKR1B10, SOBP, GLS, ABHD3, VAPA, UBE4A, SERPINH1, ANXA3, MS4A4A, PEG3, SLC6A6, PLCB1, PANX1, KDELR3

Decreased expression (250):
NVL, SRGN, SLC6A8, ARNT2, WFDC1, DEGS1, CXCL14, GJA1, UFM1, DNAJC12, LGALS1, PRG2, P3H2, RPS4Y1, TPM2, RFNG, MEF2C, DCXR, MYBL1, SLC47A1, GNG11, PCLO, CDCA4, AMIGO2, SPOCK1,
PPP1R3C, CXCL9, NPTX2, RFTN1, PPBP, WNT5A, CPS1, SRC, COL7A1, GBA3, COL4A5, IL7R, PDCD4, BPHL, CHST1, NEFH, CEP15, SDC1, CCL5, JCHAIN, CLC, CSF2RB, NPIPB3, PCK1, KAT2B,
FSCN1, CA2, MCAM, HLA-DQA1, TMEM45A, FHOD3, EEF1A2, LY75, FLRT3, RLIG1, SERPINE2, GPX1, SLC1A1, PLEK, BLNK, KRT14, JAG1, HTRA1, FZD1, SGK1, CSRP2, MT1G, NELL2, BAMBI, ROBO1,
CIRBP, CSTA, PDZRN3, GYPC, HCRT, MT1X, KRT5, PLA2G4A, CDK14, RASL11B, NEBL, TM9SF3, AKR7A2, GNG12, CD40, SPARC, RPP40, FBXO28, EIF1AY, TKTL1, NTRK2, GRB7, PRUNE2, PRAME, LEFTY1,
MS4A1, MT1H, LTB, ID3, LRP2, INA, SOSTDC1, ANOS1, FERMT2, SORBS3, SNAI2, AKR7A3, NCAM1, TP63, CENPE, TESK1, LBH, PRKACB, SLC35A3, AGTR1, LDOC1, EHD3, L1CAM, ALDH5A1, PF4,
PBX1, GNPTAB, HEY1, CRIP2, MS4A12, PYGB, LOXL2, G3BP1, TXNDC9, ATP5MC2, NKG7, SH3BGRL, PRSS21, SEMA5A, PPP2R3A, IMPDH2, CST7, UTP14A, GAD1, CMPK1, CDH13, TBXA2R, LPAR6, SPART, RXYLT1,
STOM, P3H4, DNAJC6, GFUS, GINS1, CALML3, BCHE, COL4A6, FASN, ORC1, P4HA1, AHCY, DYNC2H1, THBD, DDX50, BANK1, POLDIP2, LAMP5, RGS1, MT1HL1, SEMA3C, AVPI1, LMCD1, DNAJC15, SPCS3,
ERI2, SLCO2A1, POGLUT2, MT1F, IFI27, BBOF1, GLYAT, PRKCQ, CNIH4, MAOA, TCL1A, CACNA1D, NNMT, TUBA1A, PTBP2, RNASE2, P4HB, CIAO3, TMEM63A, RCAN1, NPY1R, KDM5D, ZNF239, PDGFA, EXOSC5,
AKAP11, CSGALNACT1, NOL3, GUCY2C, HELLS, PFKM, FAM234B, PUF60, EEF1D, TRMT2B, PLEKHA5, PDE4D, PAPSS2, CYP27B1, ITGB3, ARHGAP29, ARMCX2, SCUBE2, AOX1, ZNF652, HSPA2, DOCK4, SEMA6A, BHLHE41, ATOX1,
ESD, S100A8, RNASEH2A, PDE4B, EOGT, F2R, GPC1, FUBP1, FAM13A, CSDE1, FAM114A1, EVC, NUDT4, LXN, FKBP4, NFIB, PWP1, FZD10, DMTF1, CAMSAP2, EPHB4, GZMK, FBL, FAM50B, DCT
